# Entecavir (monohydrate)_NCI-H23

Organism: Homo sapiens
Source: Harmonizome dataset Tahoe Therapeutics Tahoe 100M Perturbation Atlas
Set type: drug perturbation
Association: gene-drug perturbation associations by differential expression of gene following drug perturbation
Measurement: gene expression by RNA-seq

Entecavir (monohydrate) perturbation in NCI-H23 cell line (Tahoe Therapeutics)

Increased expression (100):
TXNRD1, KPNA4, SYNE2, GRAMD1B, SLC2A3, RAD51B, AKAP12, ERRFI1, RTN4, POLR2A, PCBP2, STAT1, CCNL1, BNIP3L, PABPC1, RUSC2, YBX3, EIF2AK2, TBK1, EEF1A1, KDM2A, SIPA1L1, EXOC6B, CAPZA1, NFAT5,
EEF2, PHIP, JMJD1C, NIPBL, EGR1, ADAM17, XPO1, CTTNBP2NL, LATS2, ELL2, MSH6, RNF38, CSNK1A1, CRIM1, EIF4B, ANXA5, POTEF, ADAR, DIAPH3, SMCHD1, YAP1, ZFAND3, PRKDC, VMP1, TPM3,
ANKRD36, MELK, PCNX1, MARCHF4, GATAD2B, UBE2D3, KTN1, WDR26, PDE4D, SFPQ, MKI67, ITGB1, ARID2, GPHN, HIPK3, TAB2, MAP3K14, NUP153, IGF2BP3, YWHAZ, MDM2, NCAPG2, SNRNP200, KLF7, ZNF292,
AVL9, ERO1A, UAP1, RASAL2, FUT8, TMEM165, IL6ST, TPI1, TFPI2, MSN, ANKRD17, TMEM41B, PTPN12, HNRNPU, EML4, CEP192, WNK1, AKT3, KDM7A, SHC1, PALS1, KMT2C, COG5, ATP1B3, RNF145

Decreased expression (100):
HSPA5, PTMA, TMSB10, GAPDH, HSP90B1, TPT1, ITPR2, RPS8, VIM, HMGA2, ACTG1, THSD4, RPL37, RPL35A, RPS27A, GNAS, RPS19, HNRNPA2B1, RPS21, CANX, RPS29, RPS3, PRH1, MTHFD1L, AEBP2,
RPL12, WNT2B, RPL26, RYR3, SCD, RPLP1, PDIA4, YWHAB, PITPNC1, FTL, SHANK2, RPL38, GBE1, INTS6, RPS15, AFF3, RPL34, RPL31, RPL19, MT2A, NAP1L1, ATXN1, RPL37A, RPL5, RPL23,
RPL32, RPLP2, TAS2R14, RIMS2, S100A10, TRMT11, RPS25, ASAP1, RPL36, MYL12B, AHNAK, RPL11, KCNMA1, NTSR1, WWTR1, CCND1, PDE10A, RPS24, HLA-B, FNDC3B, KDM4B, NEK10, OSMR, MYL12A, IER3,
SLC25A37, IGF1R, RPS27, FUS, NCOA7, FMNL2, RAD21, PHLDB2, PSMA7, RPS6, RYK, RPL8, RPS20, PDLIM5, H1-0, HSPH1, TANC2, TBC1D22A, CAVIN1, CACNA1A, CFAP44, TRIM59, PARP14, CALR, MYSM1
